Organism: Homo sapiens
Source: Enrichr library LINCS L1000 Chem Pert
Set type: genes differentially expressed after treatment with a drug or compound
Resource: https://clue.io/

Up-regulated or higher (70):
ABCC6, ABCC8, ACBD3, ACKR4, ADAR, ADCK2, ADCYAP1, AHCYL2, AKAP13, AKT1, ALPG, APEH, APIP, APOE, ARHGAP33, ATXN2L, BABAM2, C1QB, CACNA1I, CALHM2, CAPN1, CAPRIN1, CCDC144A, CCNA2, CDH17,
CDKN2D, CEP72, CEP85, CFH, CHMP6, COPZ2, COX7A2, CPNE6, CUL5, DACT1, DEFB1, DLGAP2, DNAH6, EDEM2, ESYT1, ETAA1, GCAT, GPER1, GPRASP3, IL1R2, IPO9, IQGAP1, ISOC1, ITGB1BP2, KCTD14,
LDHC, LEPR, MELK, MEST, MYLK, NUBP2, OGFOD2, OTOF, PIN1P1, PKP3, PLS1, POGLUT2, PPP2R5D, PRKG1, PSMB10, SKIC2, SPAG7, SRCAP, STK10, TTC23

Down-regulated or lower (42):
HLA-DRA MAGI1 RFX5 ADGRE3 SHB CNOT4 EIF1 ARSD EFCAB14 APBA2 ICA1 LPGAT1 CABIN1 CCHCR1 DGKA CAPN2 BSPRY UBE3B GRN MBNL2 SLF2 CPOX HMGCR CASP3 TPD52L2
DPP6 ARL6IP1 RAI14 PAK6 HGFAC COASY CRK SMNDC1 EED C6orf62 ARFGEF1 SLC25A46 GART RBM15B KIF18B CROCC CD44

Gene list: CPC019 VCAP 24H-BRD-K23282736-10.0
